Gene set: CPC019 MCF7 6H-BRD-K46373671-10.0
Species: Homo sapiens
Database: Enrichr library LINCS L1000 Chem Pert
Set type: genes differentially expressed after treatment with a drug or compound
Resource: https://clue.io/

Up-regulated or higher (74):
- EPOR (erythropoietin receptor)
- ARHGAP35 (Rho GTPase activating protein 35)
- BBIP1 (BBSome interacting protein 1)
- CD93 (CD93 molecule)
- NAV2 (neuron navigator 2)
- MSX1 (msh homeobox 1)
- IL27RA (interleukin 27 receptor subunit alpha)
- ZNF329 (zinc finger protein 329)
- EDEM1 (ER degradation enhancing alpha-mannosidase like protein 1)
- CCL17 (C-C motif chemokine ligand 17)
- PTPRC (protein tyrosine phosphatase receptor type C)
- NTRK2 (neurotrophic receptor tyrosine kinase 2)
- ADAR (adenosine deaminase RNA specific)
- PVALB (parvalbumin)
- GYG2 (glycogenin 2)
- ANGPT2 (angiopoietin 2)
- PSMB10 (proteasome 20S subunit beta 10)
- ADH5 (alcohol dehydrogenase 5 (class III), chi polypeptide)
- FUBP1 (far upstream element binding protein 1)
- NOX1 (NADPH oxidase 1)
- PRPF4 (pre-mRNA splicing tri-snRNP complex factor PRPF4)
- CDC42BPA (CDC42 binding protein kinase alpha)
- ABI2 (abl interactor 2)
- FAM53B (family with sequence similarity 53 member B)
- INPP4A (inositol polyphosphate-4-phosphatase type I A)
- CARMIL1 (capping protein regulator and myosin 1 linker 1)
- CLCNKB (chloride voltage-gated channel Kb)
- ALG12 (ALG12 alpha-1,6-mannosyltransferase)
- CFH (complement factor H)
- HTR3A (5-hydroxytryptamine receptor 3A)
- ATF4 (activating transcription factor 4)
- APEH (acylaminoacyl-peptide hydrolase)
- NPHP4 (nephrocystin 4)
- ADCYAP1 (adenylate cyclase activating polypeptide 1)
- ACTL7A (actin like 7A)
- ZKSCAN4 (zinc finger with KRAB and SCAN domains 4)
- KATNA1 (katanin catalytic subunit A1)
- CENPC (centromere protein C)
- ATP2A3 (ATPase sarcoplasmic/endoplasmic reticulum Ca2+ transporting 3)
- AASS (aminoadipate-semialdehyde synthase)
- DICER1 (dicer 1, ribonuclease III)
- AGO2 (argonaute RISC catalytic component 2)
- ARID4B (AT-rich interaction domain 4B)
- BRD3OS (BRD3 opposite strand)
- DLG5 (discs large MAGUK scaffold protein 5)
- PACSIN3 (protein kinase C and casein kinase substrate in neurons 3)
- PVR (PVR cell adhesion molecule)
- IGFBP1 (insulin like growth factor binding protein 1)
- DTNB (dystrobrevin beta)
- COPS8 (COP9 signalosome subunit 8)
- FGA (fibrinogen alpha chain)
- IGHM (immunoglobulin heavy constant mu)
- ALDH1A3 (aldehyde dehydrogenase 1 family member A3)
- CALY (calcyon neuron specific vesicular protein)
- IDS (iduronate 2-sulfatase)
- NEU2 (neuraminidase 2)
- ATP5MJ (ATP synthase membrane subunit j)
- KLK8 (kallikrein related peptidase 8)
- ADCY9 (adenylate cyclase 9)
- GYS1 (glycogen synthase 1)
- CALCRL (calcitonin receptor like receptor)
- MPP3 (MAGUK p55 scaffold protein 3)
- MIIP (migration and invasion inhibitory protein)
- ATN1 (atrophin 1)
- NR2E3 (nuclear receptor subfamily 2 group E member 3)
- GAPDH (glyceraldehyde-3-phosphate dehydrogenase)
- CAPRIN1 (cell cycle associated protein 1)
- ITGB6 (integrin subunit beta 6)
- BTBD7 (BTB domain containing 7)
- IER3IP1 (immediate early response 3 interacting protein 1)
- PRKCI (protein kinase C iota)
- ATP6V0C (ATPase H+ transporting V0 subunit c)
- KNG1 (kininogen 1)
- CLCA2 (chloride channel accessory 2)

Down-regulated or lower (38):
- ATP6V1E1 (ATPase H+ transporting V1 subunit E1)
- RRP1B (ribosomal RNA processing 1B)
- BRCA2 (BRCA2 DNA repair associated)
- PDE4DIP (phosphodiesterase 4D interacting protein)
- EXT1 (exostosin glycosyltransferase 1)
- ACO2 (aconitase 2)
- HTT (huntingtin)
- DYRK1B (dual specificity tyrosine phosphorylation regulated kinase 1B)
- KAT6B (lysine acetyltransferase 6B)
- ECEL1 (endothelin converting enzyme like 1)
- APOC4 (apolipoprotein C4)
- SPPL2B (signal peptide peptidase like 2B)
- NRBP1 (nuclear receptor binding protein 1)
- CDK10 (cyclin dependent kinase 10)
- HBB (hemoglobin subunit beta)
- AVEN (apoptosis and caspase activation inhibitor)
- LPGAT1 (lysophosphatidylglycerol acyltransferase 1)
- KRT5 (keratin 5)
- C6orf62 (chromosome 6 open reading frame 62)
- SPEN (spen family transcriptional repressor)
- NRF1 (nuclear respiratory factor 1)
- NOSIP (nitric oxide synthase interacting protein)
- CTBS (chitobiase)
- ABLIM1 (actin binding LIM protein 1)
- ATP2B2 (ATPase plasma membrane Ca2+ transporting 2)
- GTSE1 (G2 and S-phase expressed 1)
- FKBP4 (FKBP prolyl isomerase 4)
- RBKS (ribokinase)
- DDX19A (DEAD-box helicase 19A)
- PREPL (prolyl endopeptidase like)
- FGF5 (fibroblast growth factor 5)
- RAB31 (RAB31, member RAS oncogene family)
- ASGR2 (asialoglycoprotein receptor 2)
- CALM1 (calmodulin 1)
- SPDL1 (spindle apparatus coiled-coil protein 1)
- RFX1 (regulatory factor X1)
- CASP6 (caspase 6)
- SLC38A7 (solute carrier family 38 member 7)
